CRCGN013_HEPG2_24H:I13
Homo sapiens, Harmonizome dataset Carcinogenome Chemical Perturbation Carcinogenicity Signatures

1,4-dimethyl-5h-pyrido[4,3-b]indol-3-amine acetate 20.64 um perturbation at 24 h in HEPG2 (Carcinogenome)

Set type: small molecule perturbation
Association: gene-small molecule perturbation associations by differential expression of gene following small molecule perturbation
Measurement: gene expression by L1000 assay

Increased expression (1000):
EDN1, UBE2L6, MYLK, CAPN1, CEBPD, NFKBIE, TRAPPC6A, GHR, IL1B, ST3GAL5, NOTCH1, TERT, BTK, ETS1, C2CD2, LOXL1, IFNAR1, CIAO3, BZW2, TIMP2, PPP1R13B, LYN, MAMLD1, SOCS2, PTPN6,
PTK2B, BUB1B, TENT4A, LCN2, PLP2, CXCR4, RPL39L, CCL2, PRKX, CPSF4, UBQLN2, OXCT1, ARL4C, STK10, CDC45, SNX7, TSC22D3, RAB21, PTPRK, NPDC1, FUT1, SLC27A3, INPP4B, CTSD, CAB39L,
EMC10, SH3BP5, CCDC85B, PIK3CA, ALAS1, GADD45A, NR1H2, GFOD1, CBR1, H2BC21, DFFA, TCEA2, DNM1, DNMT3A, SQOR, EML3, PRKCQ, COL4A1, PMAIP1, MSRA, GRIN2A, HTRA1, PRR15L, RTL8A, TBXA2R,
DYRK3, ROBO3, FZD1, CCDC92, FAIM, ADGRG1, KCND1, FAM246A, KCNB1, ARID5B, PTMS, SBDS, HDGFL3, ADRB2, SLC35A1, MMP2, AOC1, DNAJC15, PRSS16, S100A4, GABRA4, JCAD, PRKAG2, ICAM5, PTGS2,
SHB, BAD, CDC42EP3, KIF26B, CRELD2, ARHGEF9, H2BC12, PTPN7, APOBR, KIFBP, TGFB3, N4BP3, VAV3, SSTR4, CSNK1E, RPS6KA6, GHRH, ADCYAP1, DGKB, RAC2, UNC13A, FRMPD4, CDH22, P4HTM, GNAT2,
SRI, RGS19, GJB5, LRRK1, ADCYAP1R1, PLA2G4A, HERC6, STX4, NOL3, PRRG3, RRS1, IGFBP3, SCN3B, PTPN1, INA, DPH2, CHST4, ARMCX5-GPRASP2, CACNG3, ITFG1, ZBTB3, SYNDIG1, AP3B2, RGCC, HEBP1,
CCNK, IFT22, PLA2G2F, INSIG1, DNAH2, EXD3, AMELY, TMEM259, PROP1, MAPK12, PLCH2, LDOC1, BNC1, AP3M2, SYP, EYA3, MOCS1, PLAAT2, CYB561, FEZF2, DOC2A, EMX1, BARX1, FOXH1, ARHGAP4,
SEPTIN5, TESK1, STARD5, IKBKB, SLC6A12, SARM1, RTN2, EFCAB14, FBXL12, GCNT4, WASHC5, LMAN1L, SPON1, SLC16A2, SERPINB2, EHD2, EPN3, DLK2, VENTX, MAPK11, RIPK4, SCN3A, GRIK4, TDRD12, LPAR3,
CDKL3, SOX2, TBX6, PTPRC, KCNA10, TMEM40, SLC9A3, PRKCE, RASL11B, ARHGAP8, ZNF358, ZFP36, GJA3, KCNJ5, BTBD8, GSTZ1, WDR91, AJAP1, RBPJL, JAG2, BAMBI, DUSP4, DKK3, NXPH3, ARSA,
POLM, RHEX, SLC22A2, ALG12, ELMO3, RAB43, XRCC3, GPC1, LY6G6C, EPS8L1, RGS20, ARMCX4, ARHGAP28, CABP1, SPIDR, WNT2B, NNAT, COLEC10, GNA15, FBXO41, MOB3B, ACVRL1, HOXB1, SDK2, SLC16A8,
CHMP6, STIMATE, CACNA1C, PGBD5, IVNS1ABP, PRDM12, PSME3IP1, KIT, TRAP1, PARP6, ATP2A3, HPSE, AIPL1, LIN37, IER5, ADGRE5, ERBB4, CLDN14, ZBTB48, TMEM158, FAABTP, SUPV3L1, CLBA1, ZHX3, SYN1,
DUSP11, TRHR, DRP2, SYNPO2, ADRA2B, KLK15, CTBP2, TP53BP2, PCYOX1L, P3H2, BSN, STARD8, SLC17A4, NPR1, ST8SIA3, HPCA, GPR27, NACAD, TNNT1, GPRC5D, H2AC7, EPHA3, CORT, FGF18, SLC6A3,
PLEKHG5, PAX8, RFX1, CDH6, WNT7A, ZNF250, LPAR2, HTR3B, CRLF2, TRHDE, LTBP4, AKAP5, DNAJB5, ADIRF, ZFR2, TRIM46, MAGI2, NCS1, PTP4A3, MED9, MMP24OS, ISYNA1, GUCY1A2, LHX6, TRIM13,
HROB, IKZF2, MEF2C, MYO16, RAMP2, CAMKV, DENND2D, ANO2, GPR132, PICK1, OR10H3, FGFR2, OMD, CA7, DMTF1, PRDM14, TAS2R4, FRMPD1, TLR3, ARHGEF4, MCOLN1, RASL10A, WNT7B, MOGAT3, LOC124900193,
ANGPTL3, CAMK1D, GPR12, KIF21B, FGF23, DDN, HTR1E, SEMA7A, ZNF221, PTGER2, VAV1, KANK3, PTCD2, CYP4B1, ATP6V1B1, ZNF257, ZNF467, SYT13, HSF4, TES, PEX11A, SLC28A1, PALM, PRRG2, H2BC17,
RAI14, IQGAP1, ZNF623, RASAL1, LZTR1, ACVR2B, CHRM2, TACR2, IPO13, BPHL, THAP7, CAMK2A, PSMB10, KIAA1614, SLC27A6, CNOT4, AANAT, MN1, TEX13A, LOC102725023, CKMT1A, ZBTB7C, PPFIA2, WDR62, MAP7D3,
DIPK2B, IL10RB, FKBP6, TRABD, PLPPR4, IKZF4, ONECUT1, AQP7, ZNF74, PTPRN, MYCL, GJA8, ZNF839, GADD45B, FABP6, KIR3DL1, MARK2, GPC5, CLEC5A, CAMSAP2, ANKRD6, KCNIP2, SPI1, SLC34A1, SLC7A10,
FRS3, SNAP25, PDE9A, ADGRB2, ELMO1, SIGLEC6, ST7L, KRT83, HPGDS, MORN1, GRB7, CDK10, RCVRN, CETN1, TASL, GPR45, AGAP2, MUC2, PIK3R4, VGLL1, BHMT, MARCHF2, ATOH1, NR5A1, EDN2,
MAP4K2, GRK1, CALM3, OR5I1, KCNC4, RNF44, ANXA1, CEP41, PTGS1, SLC2A11, PPP1R16B, HSPB3, SGCA, PHACTR1, GABRG3, DAPP1, IFT54, CSF1, RCBTB2, UFD1, CCRL2, ACTL6B, SHC3, SAMD4B, SLITRK2,
C5AR2, CHD6, KHDC1L, P2RY4, TMEM120B, PHF24, CDKL1, THSD4, FCHO1, KRTAP2-3, TPSD1, NVL, MRNIP, GPR87, POU6F2, RARG, LRFN3, TMEM212, CA4, KLHL1, KCNMB1, H2BC5, EVX1, ABCG4, S1PR2,
IGFBP5, WNT6, E4F1, CPLX3, SNPH, HTR1A, LIN7B, PDE5A, GNAT1, NEUROG1, PDGFRB, HLX, KHDRBS2, ZNF132, OVOL3, H2BC9, H1-2, DYNC2I1, TBC1D17, RAPGEF3, RDH5, GHSR, PHAF1, CAPN9, VRTN,
CHAC1, ZSCAN9, KCNB2, KDM6B, PAPOLG, GAS6, RUSC2, DGCR6L, OCM2, VTCN1, GABRA3, CAV1, PLPP1, GABRB3, DUSP21, MSLN, MYBPH, PHF13, TEF, ECM2, IMPG2, DCAF4, HPCAL4, ARHGAP25, EML1,
NPY4R2, KCNA1, SLC30A4, FFAR3, ZDHHC13, PRKG1, DPF1, NEU3, AKT3, GRM5, CASP10, RGL4, SIX3, GNL1, ABCA1, TRMT2A, SCN2A, RFTN1, GRIN2B, CLEC1B, CYTH3, ZNF557, HEMK2, SCN8A, TPSAB1,
PPP6R2, GLT8D2, IGFALS, CEMP1, DOC2B, DCUN1D4, CA6, REL, ADAMTS7, FOLR3, MTFR1, KCNE2, FRRS1L, SHISAL1, MSI1, NEUROG3, PLXNB1, TNF, CHKB, ARPIN-AP3S2, STAU2, STEEP1, ATP11B, THRA, TUT1,
TCP10L, CRX, SLCO3A1, REM1, EPB41L4A, RAPGEF1, APOL5, H2BC15, OR51E2, GABRR1, SIRT4, L2HGDH, CRYGA, BDKRB1, SH2D3A, SCAI, TRPM6, GNG11, MAGIX, TIPARP, ALOXE3, SNAP29, LIPE, KLK8, BAK1,
HSPB1, PCLO, E2F2, KIAA0319, HOXA3, PPARD, RRH, PCDHGA11, CDK5, KLF8, NECAB2, SPATA7, TLN1, MTNR1A, OR2C1, NXPH4, HSD17B6, LRRTM2, GRIK1, KLK5, TCIRG1, CDK5R1, TAC3, HSF1, KCNAB1,
CCDC57, SLC22A13, CMC4, GRM7, GPATCH2L, GPR75, FBXL7, OR2H1, RIMS1, TMEM176A, PPP1R10, ERC2, CACNB3, DIPK1A, LTB, MCHR1, KIF5A, ACKR3, B3GALT4, NT5E, ELAC1, NGB, CACNA1F, CYP46A1, HECW1,
MMP24, SPINK4, SLC6A7, GALNT8, CRYBA2, RFPL3, CD200R1, SLC20A2, GPR162, RIDA, CACNA1E, WFDC1, ZKSCAN3, PGAP4, CPLANE1, PAX1, LOC107985101, SULF1, KANSL1L, ITFG2, KIAA0930, YKT6, SCNN1A, NXF3, CABP2,
DAGLA, AVPR2, FILIP1L, DOT1L, FGF5, GNAI1, COPZ2, CBFA2T2, IFT27, TNFAIP8L2-SCNM1, UCP1, MKRN3, RDH16, KIAA0408, CYP26A1, ENTREP2, CXCL2, P2RX6, DDX11, MPC2, KCNG1, TRAPPC14, PLD2, SSTR3, BEST2,
CEND1, LPA, ALX3, DPYSL3, BET1, HUNK, KLF13, TRIT1, VAC14, MMRN2, GIPR, PRKAR2B, ASPN, CREB3L1, MYOF, FBXL18, PACC1, FBXL8, SEMA6B, CAMTA2, KCNJ4, NEUROD1, PCSK2, MYBL1, B3GALT5,
KRT3, KRT12, KCNK5, HES2, GNB3, IDO1, PCDH1, CASS4, ZNF415, DGCR2, ZNF235, SPINT1, OPN1MW3, ADORA2A, TRMT1L, NRGN, CTIF, CUL9, TNFRSF6B, IL37, AMH, PCNT, NUDT11, PARP8, PRKCI,
LINC02210-CRHR1, CD37, ZBED2, PODNL1, SNAI1, SNAI2, FOS, THBS3, ARHGAP22, RNF186, NDST3, SEPSECS, NOVA2, KDM8, SCN4A, STXBP5L, PCDHGA9, CHRNA10, PRAMEF13, ZNF688, TOPBP1, LINC02854, CALCR, PRELP, GABRA2,
NIPAL3, ACOT13, GJA5, DLX5, NCAPH2, OR10H1, DPYS, SMIM40, HCN4, CASR, ZBTB44, SLC15A3, SLIT3, H2AZ2, NFE2L2, SUGCT, HDHD5, NOTCH3, SPIN2A, GNAO1, CENPO, PPP2R3A, DGKA, SOX18, A4GNT,
PIAS1, INSRR, ITGA8, RUFY1, FST, PRTN3, CIC, TSPAN12, ASIC1, MAPK8IP2, RAI2, PCK1, TRAPPC10, APBB1IP, NMUR1, GPR63, ROM1, WNT3, OR3A3, GNG13, SMARCD3, PNMA3, TBX5, TOM1L2, YIF1B,
ENTHD1, PARD6A, EMCN, NDUFA7, NHLH1, TAF6L, PLSCR1, WRNIP1, RASGRP2, TGM5, MRAS, IGF1, ZNF362, WNT4, CDX4, PTPRT, BCL2L10, CHRNG, ZNF35, ARHGEF2, RAB11FIP1, TMEM143, PCDHA2, APBB3, RBM41,
AHCYL2, PDE7B, LIMD2, OGDH, RNLS, TAAR5, CALCRL, KCNC1, KCND3, POLR2J3, RASA3, MOSPD3, PDE6H, H2AC4, SLC24A4, BFSP1, PRRG4, CELSR1, PRMT8, HTATSF1, POU3F3, MAPK7, PIK3R5, HRK, CELSR2,
F2RL2, CRIP2, HSFX2, ITGA5, CALB2, SSTR2, EGF, ADCY2, ADH1A, HAO1, DCX, BICDL1, KLHDC8A, NTSR2, TIAM1, CPTP, PDE1B, TNFSF12, ATG10, NOPCHAP1, ARHGAP35, CPLANE2, AMN, ADGRB1, PRDM1,
RFX3, EML2, RTP4, PLEKHG3, TBC1D8B, NMBR, REG1A, KCNQ4, ANGPTL2, ZG16, FSHR, GRIA1, DYRK1B, FGFBP1, TMEM80, QTMAN, LOC124906280, ZNF514, INSL5, PPIL6, SLC6A9, ULK1, CRYBA4, SORBS3, ABLIM3,
L1CAM, RAB11FIP2, POLR1B, VAMP1, TBX1, TRO, CDHR5, CTNND1, PTPN18, PRICKLE3, SORCS3, PPEF1, TKTL1, H2AC11, RDH8, CHRNB4, TJP3, DRD1, FAM234B, CD9, ADRA2C, KMT2D, MRTFA, ZFP36L2, PRUNE2,
FSCN2, PRKCG, NTNG2, TMEM176B, SIK2, ESS2, LAIR1, GJA9, GPR173, UBE2W, MAST3, CRHR2, POLH, BRINP1, CNOT3, UBA7, CRB1, ATP2B4, SLC7A4, QPCTL, RIC3, ZNF34, TMEM223, CRMP1, TMEM156

Decreased expression (1000):
ETFB, ENOPH1, B4GAT1, KDM3A, PCCB, CDC20, CLTC, GALE, EAPP, ZDHHC6, ZW10, TM9SF2, LBR, CRYZ, UGDH, VAT1, STK25, SNX6, DHRS7, ASCC3, TXLNA, RFC2, PPP2R3C, RNASE7, ADI1,
ANXA7, FASTKD5, MRPS2, GAA, ZNF274, MYC, PGM1, TWF2, CASC3, SLC7A5, HACD3, FIS1, CDK4, IARS2, SKIC2, PLOD3, ARFIP2, PROS1, CASP3, CCNA2, C5, HMGA2, ATP1B1, USP6NL, ELAVL1,
GTPBP8, ADO, MAP3K4, RRAGA, PRCP, STAMBP, POLR1A, RNMT, DSG2, TIMM9, NFKBIA, CEMIP2, BLMH, HSD17B11, P4HA2, JMJD6, AKR7A2, LASP1, RPIA, SEC23A, YME1L1, CCP110, ABL1, TOP2A, NIPSNAP1,
NPC1, BNIP3, DERA, TLCD3A, PUF60, IDE, FBXO7, ERO1A, ACOT9, MRPS7, AFG3L2, NNT, PCBD1, MRPS16, DRAP1, MELK, TCTN1, PGAM4, IBTK, BLVRA, APOH, GLRX, NCK1, JPT1, CHPT1,
HDAC2, MVP, KDELR2, MBNL3, SLC35F2, MPZL1, PLOD1, CHMP4B, PCNA, PRPF18, LYPLA1, LDHD, TRPC4AP, MAGED1, PSMD10, APOA2, AGMAT, RPAP3, CCT7, CDC123, TMEM50A, TRAPPC3, IER3, IST1, ADAM10,
IQGAP2, DCTD, DNAJB2, CNIH1, STAM, SLC19A2, AGA, SLC5A6, GFPT1, AHSG, MARCHF7, DNAJB1, TMX1, ABCE1, CAPN7, CYTH1, TCERG1, APOA1, RHOT1, PTGES3, PLIN3, DCK, BDH1, RAB7A, ZNF586,
IGF2R, ECI2, SRP54, CPVL, GPC3, GUF1, SLC35B1, ABHD4, SMG8, CMC2, PKIG, FPGS, STT3A, LYRM1, ASPSCR1, ERH, RALB, MAPK1IP1L, TGFBR2, HSPD1, STAT1, EPRS1, GDF15, ATMIN, HEATR3,
SPHK1, PSME1, COMMD3-BMI1, PMF1-BGLAP, WAPL, ANO10, SLC9D1, TBC1D3G, HACD2, WDR1, AMDHD2, SSUH2, NCOA4, BUD23, PRDX1, TFB1M, RPP30, PTPN12, SIRAL2, USP22, RBBP4, TRIB1, CHEK1, ODAM, HSD17B10,
FKBP3, MAPK13, AKAP8, MNAT1, SATB1, SEC16A, ABTB2, PMPCA, CLPX, MRPL42, DNAJC10, DHRS11, HMOX1, SQSTM1, KIF2C, TRIP12, CHST11, PRPSAP1, LGMN, NCK2, TOP2B, KDM1A, CENPN, PGC, BST2,
CNDP2, HMGCS1, SERINC1, LPGAT1, DHRS2, SMARCA4, ITIH2, PIP4K2A, USP1, ALDH18A1, NAE1, VAPA, ENTPD6, ARHGAP12, MEAF6, PCK2, PIP4K2B, DDX5, PRPSAP2, TXNDC5, ODF2, SERPIND1, TBC1D4, TERF2IP, GLB1,
XPO6, CASP7, G3BP1, PSMG1, COG4, LOC112694756, SUZ12, ZNF443, IL32, ZNF761, LSM6, PSMC6, GET1, ABCC2, SEC61A2, YTHDF2, PEBP1, TLE1, HDAC1, MBIP, COPB1, GRWD1, ATP6V0B, TIPIN, UBP1,
CCT4, NEDD8, PRKCZ, DNM1L, STUB1, NIP7, UPF2, RPP38, MTTP, ACTR10, RPS4Y1, P4HB, GABPB1, PRPF39, SEH1L, PUM2, PSMA3, DDX42, ALDOC, GRSF1, PPM1H, EIF4H, ATP6AP1, MICU2, SUMO4,
CDK1, ARCN1, APOC3, UTP18, RSAD1, CTTN, IDI1, TXNDC9, SPAG4, ELF2, SELENOF, SAA4, KIN, SHOC2, TMOD3, ASDURF, MTHFD2, TNFRSF10B, SERPINC1, TRIM28, ARGLU1, HERPUD1, RIOK3, HAPSTR1, AATF,
KLHL21, BCLAF1, CD164, CORO1C, OTUD3, GPATCH8, HNRNPR, ZNF518A, IPO5, REEP5, RPS26, CD151, SEC61A1, CD58, ASF1B, HNRNPDL, NUP43, PTER, RPS29, DDB1, PSMB3, SLC39A6, RNF114, EIF3B, TSPYL1,
SUV39H1, AP1AR, HSD17B12, RPS6KA3, NAP1L4, MEMO1, SOAT2, COMMD3, MRPL12, XPO1, SLC20A1, SSR1, ST6GALNAC2, SF3A1, ITGB5, BZW1, TRAM2, YARS1, NUP85, TMEM135, CH25H, MKRN2, PYCR1, MSX1, SCAF8,
VTA1, PRUNE1, FUBP3, SEC31A, XPNPEP1, GNAS, HNRNPF, CCT3, ENDOG, APOB, TRIB3, CDC6, SMAP1, CXCL8, SPTAN1, CRLF3, DKK1, KANSL1, C2CD5, ANXA5, TTC27, TOMM70, SLC2A8, PSMD3, PRKAR1A,
PPP1CC, SPTLC1, C1GALT1, PSMA6, GDI2, UGT2B28, MTPAP, CST3, TACC3, PPM1D, SOAT1, ACSS3, TRIM37, IKZF5, GNPDA1, MSL2, SNX5, CPPED1, COX15, ABCF3, RNF4, ICAM1, SOCS6, OLA1, TUBG1,
MAP3K1, EEIG1, SYNGR2, HAS2, RPN1, COL9A3, COCH, ATP1A4, FHL2, ARPP19, MGST2, UTP20, QPRT, CDKN3, RHOB, PHF2, MARCKSL1, TRAPPC12, POLA1, FCER2, SUPT16H, S100P, SLC37A4, SNAPC1, DAZAP1,
EML4, HSPA5, ZMYND11, PPP1R8, SCARB1, TATDN2, TMED2, DDX19A, TM9SF3, MYL12B, EPB41L2, RTRAF, SERPINB1, TSPAN13, MACF1, NR1D2, HSF2, CD99, CDC25B, CTPS2, LMAN1, HACD1, APPL1, ASGR1, TOMM34,
VMP1, TUFM, SLC3A2, SBNO1, POLR3D, GMFB, CASK, LAMP2, KDSR, PPP1CA, FOSL1, ETNK1, NR0B2, HNRNPH2, SLC9B2, DBR1, PSME2, PTP4A2, PGRMC1, BECN1, ATAD2, USP14, MSMO1, TMBIM6, SULT1A2,
TIMM23, GTPBP4, ARL6IP1, G3BP2, CD320, CEP76, ATG9A, NOLC1, WDR12, MCM10, GCA, SNRPC, NOAZFP, EIF3I, PPID, UBE2E1, NOL11, AZIN2, COMMD1, MAD2L1, VCP, TOR1AIP1, AGTPBP1, FUCA1, ETV4,
SNRPB, CSTF3, VDAC1, RPLP0, MRPL19, TMEM33, MALT1, USP33, RBM14-RBM4, DLGAP5, ANKRD10, ECHS1, DHX15, SIAH2, ARHGAP19, CBFB, CCT6A, SUMF2, NT5DC2, GDE1, PLIN2, SMARCA5, MRFAP1L1, RCHY1, PLA2G15,
RPS15, RNPS1, ATP6V1G1, KRT10, SLC25A36, CHI3L2, FAM50A, NUBP2, IGFBP1, ANAPC1, RAB22A, LRRC20, RPS6KC1, MTMR4, PHGDH, ASAH1, PCGF2, DHX29, MLEC, SLC38A6, ABCB1, MAPK6, SYNRG, SERPINA3, UFM1,
BCAS3, AGPS, PAICS, RTCB, PDIA5, TMEM248, INPP5A, UAP1, AIMP1, TSPAN4, TRAPPC4, RFX7, NRDC, RAB4A, MLLT10, SLC25A13, RPL7A, PIEZO2, NPLOC4, CAPRIN1, NUBPL, TXNRD1, UTP6, RFWD3, NRIP1,
SEPHS1, GCFC2, IL6ST, GGNBP2, FBXL4, RPS15A, FTL, PDZD8, NAPG, CHSY1, PCMT1, MTG1, RPS2, ISCA1, RPL39, AHCYL1, NLRP2B, POLR3E, ERBB2, IGF2BP2, CALU, ANKRD1, PIP5K1B, ZBTB11, SNX4,
APLP2, NAT9, U2SURP, ANP32E, SORD, POLR2D, KLC1, RPS23, H1-0, TMED5, DUS1L, SNX17, SNAP23, SNF8, ERBB3, GK, RPL23A, ATP6V0C, CCL18, PLEKHJ1, NCBP3, ACTG1, EDF1, INTS13, MAGEA1,
CCDC59, AMBP, UBB, ATP6AP2, HNRNPD, LARP4, SRPRB, FAM53C, TRIM26, SEC24A, SMIM10L1, DEPDC1, CCDC6, DNAJC1, TMEM185B, PHYH, DDX1, DCPH1, PEPD, GMPPA, FOXO4, RPS17, RPS18, SUB1, TBC1D16,
GCNT3, PRNP, CAB39, QDPR, MYDGF, SLC35D2, LUC7L3, SEPTIN6, CNNM3, DLGAP3, MRGBP, PXMP2, VPS26A, CRISPLD2, COIL, SEC13, AAR2, DDB2, CNPY2, UBE2K, EIF4E, SLC25A10, HPD, CARS2, UQCR10,
DEK, GMDS, DDX46, PIH1D1, PCTP, HSPA4L, GSTA4, EMID1, HADHA, CWC25, HS2ST1, EIPR1, HHEX, ASB9, CPB2, AKR1B10, ZDHHC18, ORM2, SELENOP, BAG2, HAX1, PARP1, NCOA6, PARP2, TSPYL4,
LRPAP1, RPS19, SPINK2, SPAST, CDC50A, NRBF2, TAF11, SEPTIN9, SRSF3, BUB3, CTSC, ABCB6, SEMA4D, SAP30, LOC128031832, EIF4B, CDKN2AIP, RPL13A, CRLF1, ANKRD17, CKAP5, KIF14, MAT2A, RPL41, ZNF207,
CDR2, RPL7, ADGRE1, GOLPH3, CTSH, UQCC1, DHCR24, HKDC1, ZNF134, ORMDL2, PLK1, RAB5B, SNX24, BTBD3, CCDC86, POLR2G, RPS6, KTN1, PPP4R1, MAP4K4, UCHL5, FDFT1, NMD3, NUS1, TPX2,
RPS3A, CDH2, PSPC1, NOC3L, RRN3, EXOSC8, STX16, PPP1R2, DLAT, MIA, RPP40, UGCG, ECHDC1, TEFM, LYZ, SLC39A7, ABCG5, IFT25, CSTF1, TSEN34, SFPQ, SPTBN1, MTO1, PTCD3, ABCA5,
RPLP1, NELFA, ERLIN1, TFPI, RNF220, ACSF2, STMN1, ARF4, HADHB, MED28, ASAP1, NPEPPS, POLR3K, RXYLT1, SKIC8, ERP29, OSBPL9, CNOT9, HDLBP, SRSF10, PA2G4, MZT2B, ATP5F1A, ENO2, CAPRIN2,
EMC1, SEC24C, COLGALT1, GTF2E2, CEBPA, TCFL5, CRYL1, WDR45B, BNIP3L, GPR107, C1S, STX18, VIL1, GRB2, SPRY2, RETREG3, SGCB, MAGED2, TMCO1, PROM1, TAGLN, YIF1A, SMARCA1, ARL6IP5, KIZ,
CALR, NCSTN, BAZ1A, GEMIN2, PCID2, RPS12, SP3, HOMER1, ZCCHC8, RPS6KB1, SCFD1, WDR37, PDK3, ATIC, LOC128125822, E2F6, RHOF, VWA8, CLCN3, CRY1, CUL4A, SMG5, UPF3A, YTHDC1, ZFYVE16,
NARS1, VPS28, CHKA, COPG1, INTS3, MCUB, ALDH7A1, SACM1L, GPD1L, P3H1, RPS4X, NUDT19, SLC47A1, RPS13, SHTN1, KIF5B, NSF, NQO1, MUL1, CHMP1A, ACP6, RPL32, SEMA3B, EXOSC9, CDA,
SF3B5, GALK1, DDX54, PSMC4, AGPAT5, COPS4, XRCC5, MED4, YRDC, SKIC3, ADAR, VAPB, RBM7, GCLM, EXOC5, MORF4L2, BLTP3B, GLG1, CMPK1, SUCO, SNRNP25, SMC5, TRAM1, API5, HNRNPA2B1,
PHB1, RPL9, UBA6, ZNF106, ELOVL2, BIRC5, ARFGEF2, ZBED1, TM9SF1, LIN7C, RPL36AL, NDC1, RPL6, PDIA6, LONP2, TFAM, FKBP14, FRG1, AARS1, ARPC5L, SLF2, LRRC59, RPL37A, PHKB, SRC,
PCM1, ZFX, PPIC, MRPS30, HARS1, JADE1, VCPKMT, YWHAQ, KIAA0232, PYGL, SLC30A10, SREK1, SERBP1, NPC2, ABT1, MAN1A1, UROS, HNRNPU, ELOA, LRBA, DARS1, HOMER2, TRAK2, RPL21, TASP1,
KLHDC2, TMEM11, SLC31A1, ARMCX6, MXRA8, MYO5C, GRPEL1, SMN2, UTP3, RFK, FAM168B, TSPAN6, S100B, EMC6, TFDP1, RPS27, PRPF19, MARCHF8, ATP7B, MPPE1, EVL, HSP90B1, SRRD, ZWILCH, MTF2
